Gene list: Thiabendazole-92 mg/kg in Corn Oil-Rat-Liver-3d
Species: Rattus norvegicus
Database: Enrichr library DrugMatrix
Set type: genes differentially expressed in rat or human cells and tissues after a compound
Resource: https://ntp.niehs.nih.gov/drugmatrix/

Up-regulated or higher (313):
Hoga1, Serpina10, C5h1orf210, Fndc3a, Canx, Rps20, Nlgn2, Acsm2, Tars1, LOC679725, Txn1, Osgin1, Pdcd6ip, Cisd1, Isca2, Pgrmc1, Gars1, Nme1, Tmem223, Dph3, Tgoln2, Gls2, Churc1, Cyp2e1, Mrpl50,
Cdhr5, Psmd4, Grpel1, LOC685548, Slc10a1, Cmbl, Akr1d1, Col5a3, Smpdl3a, Mtx2, Cth, Fetub, Higd2a, Ugdh, Apoo, Acaa1b, Glyatl2, Dhrs1, Srd5a1, Lamp1, Lrpap1, Calm2, Pbld1, Timm10, Zfp598,
Lamtor2, Enpp2, Bola1, Adi1, Hspe1, Masp2, Fmo5, Wbp2, C5h1orf50, Ndufb8, Cept1, Acox2, Eif3h, Timm8a1, Rps17, Pdcd6, Rpl32, Nfe2l2, Stard10, Tmem14c, Faap24, Bcap31, Lsm5, Decr1, Bsg,
Net1, Mrps25, Mrpl43, Mst1, Psmd2, Pnp, Dnajb9, Snx2, Psmb7, Fcf1, Prdx4, Sult1c2a, Acsl4, Polg2, Mrps23, Pxmp4, Nob1, Slc3a2, Gc, Ammecr1l, Npc2, Hnrnpm, Rida, Psmd3, Rps6,
Ppp4r3a, Commd6, Nupr1, HSD3B, Ang, Mrpl9, Tmem256, Nit1, Cnih4, Ephx1, Kdelr1, Dmac1, Atp5mc3, Hsd17b2, Tbce, C5l1, UGT1A6, Egfr, Uqcrc2, Tmem205, Furin, Herpud1, Asns, Hacl1, Gemin6,
Cdc50a, Ilk, Rpl23, Ftcd, Aadac, Psma2, Chrac1, Ndufv2, Pmpca, Rpl21, Cyp1a2, Apoc1, Rnase4, Hprt1, Rab5if, Rpl35a, Mrps16, Emc3, Pfdn5, Nfib, Mbl1, Mrps12, Cyp51, Atp5f1d, Eef2,
Mtarc2, Slc22a1, Srsf11, Eci3, Crot, Ccs, Taldo1, Gstm1, Gsta3, Reep6, Pcbp1, Ugt2b15, Fahd1, Sec23b, Yipf1, Macrod1, C17h6orf62-ps1, Klkb1, Retreg1, Tm9sf2, Psat1, Mrpl53, Bola3, Ltap1, Tmem11, Ndufb11,
Mrpl32, Erlin1, Lmbrd1, Aadat, Popdc2, Cox7a2l, Cpt1a, Snx5, Rps10, Ca3, Gne, Cstb, Map2k5, Cyb5a, Ndufa3, Gtf2h5, Cert1, Iars1, Ndufs7, Cp, Hadh, Dcxr, Atp5mf, Ndufa5, Abhd14b,
Apoa2, Slc37a4, Nptxr, Cldn3, Psma4, SULT1C1, LOC120101643, Slc38a4, Ube2b, Dohh, Tmt1a, Mrpl42, Adora3, Hrg, Ybx1, Uqcrh, RGD1564906, Sec11a, RGD1561181, Bet1, Slc25a30, Timm13, Smim14, Ndufa10l1, Ipo7,
Col18a1, Vdac3, Hdip1, Eif4a1, Unc5a, Clp1, Slc22a18, Ndufb5, Rpl12, Ebpl, Kmt2b, Atp6v1c1, Cyp3a18, Psma6, Mpc1, Nop53, Rbis, Dpys, Cyp3a23-3a1, Pyroxd2, Dnpep, Npm1, Ehhadh, Spcs3, Klf9,
Cox7b, CES5, Acadvl, Fabp1, Pfdn1, Cops9, Washc3, Rdh16, Rpl39, Hao2, Cavin3, Gjb1, Vps29, Aifm1, Akr1c14, Atp5f1a, Rps3a, Mrpl30, Clic2, Bri3, Pld2, Amacr, Irak1, Clu, Ugp2,
Eef1b2, Rbks, Arl1, Fkbp11, Eif2s2, Sars1, Mrpl16, Hadhb, Hsd17b6, Psme1, Fgb, Sdf2l1, Rbbp7, Mtarc1, Tacr1, Gckr, Eif4ebp1, Sfr1, Yrdc, Gstt3, Psmb3, Nqo1, Rps19, Pgrmc2, Azgp1,
Selenop, Vdac2, Rpl10a, Orm1, Vegfa, Thnsl2, Cxxc5, Slc27a2, Cul3, Akr7a3, Acaa2, Commd5

Down-regulated or lower (287):
Abca8a, Abcc6, Acadl, Acly, Acp3, Acsl1, Acsl3, Acss2, Acta2, Adamts1, Adh1c, Adipor2, Adss2, Adtrp, Agpat2, Ahcy, Akr1a1, Alad, Alb, Aldh3a2, Aldh6a1, Amfr, Anapc5, Anpep, Apcs,
Apoa5, Apoe, Arg1, Arhgef19, Arpc1a, Asgr1, Asic3, Atf3, Atp1b1, Atp5f1c, Atp5mc1, Atp5mc2, Atp6ap2, Atp6v0b, Avpr1a, Bach1, Bkgd, Btg2, C18h18orf32, C1qb, C2, C4bpa, C4bpb, C9, Carhsp1,
Ccdc167, Ccl6, Cd14, Cd302, Cd74, Cdh1, Cdo1, Cela1, Ces1c, Cfi, Chpt1, Cideb, Cisd3, Clpx, Cltc, Coa5, Col4a1, Comt, Copb2, Coq9, Cpb2, Cpn1, Creld2, Csad, Ctsh,
Cxcl1, Cxcl12, Cxcl9, Cyp17a1, Cyp2a2, Cyp2c11, Cyp2c22, Cyp2c6, Cyp7a1, Dab2ip, Ddc, Dgat2, Dhrs3, Dio1, Dmgdh, Dnajc3, Dpyd, Dusp3, Ebp, Echdc1, Echdc2, Echs1, Eln, Ephx2, F10,
Fabp7, Fads1, Fasn, Fbxo9, Fcna, Fdft1, Fermt2, Flna, Fmo1, Fth1, G6pc1, Gadd45a, Gamt, Gbe1, Gck, Gclc, Gda, Gk, Glod5, Glul, Gnmt, Grhpr, Gsta2, Gucy1b2, Gys2,
H1f0, Hal, Hmga2, Hmgn1, Hp, Hsd3b7, Hspa5, Hspa8, Idi1, Ier2, Ifrd1, Igfbp3, Insig2, Ip6k1, Irf2bpl, Itih3, Itih4, Jun, Kank1, Khk, Kynu, Lamp2, Lamtor1, Laptm4b, Ldha,
Ldhal1, Lhpp, LOC100125365, LOC302085, Lrp1, Ltbp4, Lyve1, Mal2, Maob, Mbd3, Mgat3, Mgst1, Mif, Mpst, Mrfap1, Mrps35, Mrps7, Msmo1, Msrb1, Mtch2, Mvd, Mvk, Napa, Nipsnap1, Nnt,
Nr1h3, Nrep, Nsdhl, Nt5e, Oas1k, P4hb, Pabir1, Pan3, Parp16, Pccb, Pck1, Pcolce, Pdia3, Pdia4, Pdia5, Pecr, Pemt, Pet100, Pgam1, Pgap6, Pgk1, Pigr, Pkig, Plau, Plbd1,
Plg, Pmvk, Pnrc1, Pon1, Ppp1r3c, Prodh2, Prph, Psmc2, Psmd13, Psmg1, Pts, Pttg1ip, Rack1, Rarres2, Rbp1, Rcbtb2, Reln, Rere, RGD1309362, RGD1565157, Rpl10, Rpl18, Rpl6, Rps8, RT1-Da,
Sar1b, Sc5d, Septin9, Serf2, Serp1, Serpina3c, Serpina3m, Serpina3n, Serpind1, Sert1, Shfl, Sigmar1, Slc16a1, Slc19a2, Slc22a7, Slc25a25, Slc34a2, Slpi, Smad5, Smpd1, Snw1, Sod1, Sparc, Sptbn1, Srsf5,
St3gal6, Stbd1, Stmn1, Stt3b, Sult1a1, Sult2a1, Sumo3, Swi5, Tagln2, Tbca, Tfrc, Tgm2, Tln2, Tmed9, Tmem97, Tprg1l, Tpst2, Tpt1, Trap1, Tsc22d1, Tsku, Tspan31, Tst, Ttc13, Tuba1b,
Tubb4b, Tyrobp, Upb1, Urah, Urod, Use1, Uso1, Uxt, Vmp1, Vtn, Zfp36, Zfp36l1
